# Downregulated Target Hbp1 Hdac GSE95189 2

Organism: Homo sapiens
Source: Enrichr library RNAseq Automatic GEO Signatures Human
Set type: genes differentially expressed between conditions of a GEO RNA-seq study

Up-regulated or higher (250):
ABCD2 ABI3BP ADAM23 ADAMTS9 ADAMTSL1 ADGRG6 AFAP1L2 AKR1C3 ALPK1 ANG ANK3 APLP2 ARG2 ARHGAP26 ARHGEF28 ARHGEF3 ARID5B ATOSB ATP1B2 ATRNL1 AZGP1 B3GNT2 B4GALT1 BCAN BCORL1
BMF BTN2A2 C1R CADM3 CALCOCO2 CAPN12 CAPN6 CCNA1 CCPG1 CD74 CD9 CDH6 CEP112 CHD5 CLMN CLSTN3 CMKLR2 CNN2 CNTN1 CNTN5 CPE CPS1 CRABP2 CRB1 CREB3L2
CREG1 CRTAC1 CTSB CTSH CXXC4 DACT3 DCN DCX DHRS2 DISP1 DLX4 DMP1 DNAI1 DNM3 DOCK11 EFNA3 EFNB3 EHBP1L1 EML2 EPHA6 EPOR ETNK2 FAM114A1 FAM184A FEZ1
FGD6 FGF1 FILIP1 FKBP1B FMOD FNDC4 FRRS1 FRZB GABARAPL1 GALNT10 GALNT5 GAP43 GEM GFPT2 GLCE GLI1 GNS GPSM2 GPX3 GRIN3A GSN GUCY1B1 GYG2 H1-2 HEBP1
HID1 HLA-B HLA-DPA1 HLA-E HPCAL4 HSPB8 IFI30 IFI6 IFIT1 IGFBP3 IGSF3 IL33 IRF6 ITGA7 ITGA8 ITM2C JAG1 KIF13B LMCD1 LUM LYST MCHR1 MFGE8 MICU1 MIOS
MLF1 NCAM2 NDNF NDRG2 NEFL NEFM NES NID1 NPC2 NPTN NRN1 NRSN1 NTNG1 NTRK3 NUCB2 NYNRIN OPTN OTUB2 OTULINL PAM PAQR5 PCDH1 PCTP PDZD7 PHYHIPL
PIK3R1 PIM1 PLAC1 PLAT PLEKHA7 PLPPR4 PLS3 PMEL PNMA2 PPARGC1A PPM1J PPP1R1B PPP1R21 PRCP PRG2 PRKCD PROCR PRSS12 PRSS23 PSAP PTN PTPRN RAB11FIP5 RAB29 RAB31
RAB6B RGS4 RGS5 RGS9 RP1-152L7.5 RP11-444E17.6 RP11-872D17.8 RTBDN RTN4RL2 S1PR3 SAMD9 SAMSN1 SAP30L SCG2 SCG3 SCGN SCN4B SCPEP1 SEC24D SEL1L3 SELENOP SEMA6A SEPTIN4 SEZ6L SIM1
SLC12A8 SLC17A5 SLC17A7 SLC2A12 SLC2A3 SLC44A2 SLC45A3 SLC9A9 SLITRK6 SORBS1 SPATS1 SRGAP2 SSTR2 STMN2 STON1 STX7 SUSD4 SYN1 SYN2 SYNPO2 SYP SYT1 SYT13 SYT4 SYT7
SYT9 TEX19 TGFB2 TINCR TLR6 TMCC2 TMEM119 TMEM176A TMEM176B TMEM205 TMEM255A TMEM54 TMEM59L TNFRSF21 TSPAN7 TTC8 TXNIP UPB1 UTRN VAT1 VIP VWA5A WDR44 ZCCHC24 ZNF217

Down-regulated or lower (250):
ABR, ACAT2, ADI1, ALDH16A1, ANKMY1, APOC1, ARC, ARMC6, ARVCF, ASIC1, ASIC4, ASPSCR1, ATXN7L2, AVEN, BAZ1A, BDH1, BGN, BID, BOP1, BRPF3, BTBD6, CAD, CCDC188, CCDC86, CCNJ,
CDHR1, CDKN1C, CENPV, CEP250, CFAP46, CH507-9B2.5, CHERP, CHST10, CIZ1, CLN6, CLUH, CNGB1, CPAMD8, CPSF1, CPT1C, CREB3L4, CSPG4, CSPG4P13, CTPS1, CUL7, CYB561, CYP27C1, D2HGDH, DDN, DHCR24,
DHCR7, DHX33, DHX37, DNAAF5, DNAJC2, DNASE1L1, DPF1, DPH2, DPP3, DPP7, DRC8, DUS1L, DUS3L, EDC4, EGR1, EGR3, EMG1, EMILIN1, ENC1, ENTR1, EPC1, EXOSC5, FADS2, FAM216A, FAM217B,
FASN, FLRT1, GAL3ST4, GBE1, GCAT, GEMIN4, GEMIN5, GLI2, GNB3, GNL3, GPATCH4, GPRASP1, GRWD1, GTF2IRD2B, GTF3C6, H2BC21, HCFC1, HK2, HMGCS1, HORMAD1, HRH3, HS6ST1, HYAL1, IDI1, IFRD2,
IPO4, IRAK1, ITPA, IVD, JADE2, JAM2, KAT2A, KAZALD1, KCNJ12, KCTD15, KEAP1, KLF2, L3MBTL2, LAMP5, LANCL2, LDB3, LFNG, LPAR3, LRRC4, LTBP3, MACROH2A2, MARVELD1, MBD3, MCF2L, MEIS3,
MEPCE, MFAP4, MIDN, MIR1915HG, MPDU1, MROH6, MSMO1, MTHFD1L, MYBBP1A, MYO19, NFAM1, NFKB1, NGFR, NOB1, NOC3L, NOL12, NOL6, NOP14, NOP2, NOTCH1, NPM3, NR2C2AP, NUMBL, NUP188, OGG1,
P2RX5, PANK1, PATZ1, PER2, PES1, PFAS, PHF19, PIDD1, PIGW, PLA2G3, PLD6, PLEC, PLXDC1, PMF1, POLR1G, PPAN, PPP1R3E, PPRC1, PRCD, PRDM11, PRKAR1B, PROCA1, PUS1, PUS7, PYCR1,
QTRT1, QTRT2, RABEP2, RABEPK, RCC1, RCC2, RNF112, RNH1, RRP1B, RRP9, SCARB1, SEMA5B, SEPHS1, SERPINF1, SERPINH1, SETD6, SFXN4, SH3TC1, SIX5, SLC5A6, SLC6A15, SLC7A5, SLCO4A1, SMYD2, SNED1,
SPIN3, SPTBN2, SQLE, SRM, SUSD5, SYDE1, TELO2, TEN1, TEN1-CDK3, TERT, TFAP4, TGFB1I1, TH, THNSL1, THOC6, TIMCC, TIMELESS, TLCD3A, TMEM101, TMEM231, TMEM97, TNNT2, TNS1, TOMM40, TONSL,
TP53, TRIM65, TRMT1, TSR1, TTLL12, TWNK, TXNDC15, UBA7, UFC1, UGDH, UHRF1, URB2, USP36, UTP20, VGF, VWCE, WDR4, WDR81, WDR90, YDJC, ZBED3, ZBTB12, ZNF33A, ZNF423, ZSCAN9

Study: GSE95189
